CPC006 A375 24H-bms-754807-10.0
Homo sapiens, Enrichr library LINCS L1000 Chem Pert

Set type: genes differentially expressed after treatment with a drug or compound
Resource: https://clue.io/

Up-regulated or higher (112):
ACTG1, DAPK1, APOE, ATXN10, TPI1, GNL3L, MVP, ALG12, TAX1BP1, AMDHD2, ALPK1, KRT12, DYNLT3, RFC5, PKP3, DBH, NPM1, CD40, CLPX, CASC3, L1CAM, CAV2, ESM1, ELOVL6, AK2,
CCDC144A, ATF1, CRH, EN2, CAPG, KCTD7, CYP2E1, RTN3, ATP2B1, HAVCR1, CHAC1, SHC1, PPP3R1, PLPBP, DBP, DST, INPP5D, PTBP2, CYP4A11, EI24, HNRNPH3, EDEM3, ALDH3A2, HERC5, ENDOU,
WASHC3, HIC2, ATF2, PPP2R5D, NR1H2, NSUN5, CRBN, ARHGEF17, DUSP22, EBP, TALDO1, SUB1, ACO2, CYP4B1, FAM163A, DTNA, DNMT3L, MAGOHB, YME1L1, DGCR6L, ARHGAP33, ETV2, P4HA2, DLGAP4, ECHDC2,
WSB1, CALM1, RPAIN, CDKN2D, ASCL1, BTF3P11, KIF18B, TDRD3, AKT1, EIF1AX, SMARCA4, NABP1, ITM2B, ABI2, TANC2, GNAI2, DDB2, LINC03124, PLS1, DCAF6, DMRT1, YKT6, AKR1C2, TP53BP1, PPFIBP2,
ZNF329, YIPF1, B4GALT4, PDGFRL, TAPBPL, CALU, ALDH1L1, APPBP2, NPM3, PACSIN3, DIPK2B, TCP11L1

Down-regulated or lower (260):
DAXX, FRAT2, GFI1B, ATM, FLJ11292, GAS7, LSR, HUWE1, FRAT1, HPGDS, AAK1, AP1S1, COL4A6, CENPA, DSCC1, HIF1AN, ALAD, AGGF1, EPHA4, EPO, GORASP2, LAGE3, FOLH1, DUSP3, H2AZ2,
HROB, SLC37A4, HAMP, AP1M2, ARHGAP26, CDC14A, ACTB, GUCA2B, JMJD6, DYNC1H1, ABCC6, DDOST, CYP19A1, EFHD2, CDC123, ELF5, GPR25, COX5B, NGRN, ATP6V0A1, DLX4, APPBP2, ARIH2, ARFIP1, GTF2A1,
CNOT4, CRK, BACH1, PSME2, GMIP, AKAP8L, ARL2, ANKLE2, WASF3, GAP43, CXCL13, CLDN9, TOR1A, ENOPH1, DNAJC1, ANXA3, ARHGEF40, POU2F1, MRM2, TGFBR2, CYP2C9, CALR, SESN1, HMGCS1, LINC00574,
GML, CEACAM21, DENND5A, FXYD3, CAPNS1, ABHD2, GP9, SACK1E, ABCD1, CCT5, CASP10, GUCY1A2, ASXL1, ASNS, BGN, GMPR2, CDC16, ARL1, GNB3, NENF, ADAM5, MYL9, H2AC8, CD84, PRUNE1,
PPP1R13B, BCAT1, H2AC4, ATP6V1D, ARMC8, GMNN, ARHGEF10, GIP, CYP3A43, TIMM17B, UBE2A, BCAR3, CIAO3, ADGRA2, ARMCX5, ADCK2, VCAN, HNRNPC, ELMO1, DOT1L, ANKRD36BP2, EGFR, ARSB, FUBP1, FGF18,
PIP4K2B, CD47, BICC1, SGF29, GPX7, ADGRE3, CEND1, DEGS1, BMPR2, DTNB, OPLAH, TXNL4B, PXDC1, ASB1, RTL10, FUT2, EVA1B, GRK3, KIFBP, IARS2, ERI2, CETP, RALGDS, FBXW4P1, CDKL5,
CDC42EP3, ANO10, ALOX12, DOK4, FGFR2, ADCY1, FERMT2, C2CD2, DBN1, ALOX12B, BMP7, H2BC5, GNA11, GNAS, CIC, BOP1, CNTLN, ACTR5, DGKA, APC2, GOLGA7, EIF4G1, ATP8B4, ARHGDIB, ALOX5,
CRYAB, COL5A1, IKBKE, PAFAH1B3, CDHR5, GRAMD1C, GABRA5, ZC2HC1C, DCAKD, CXCL1, AP4S1, OXCT1, CDC25A, ANKRD27, CHKA, COA1, GHR, AMBRA1, HLA-DRB6, APP, CROCC, ASTN1, CDH18, GGTLC2, AMH,
STAT5B, GPATCH3, ANKHD1, ATP5MJ, DHRS2, EED, AMD1, GDF2, GPLD1, FAM215A, CES3, CHST3, GNPDA1, CNIH1, TRAM2, CADM4, LINC01558, CHD9, HAL, CD320, NOP14-AS1, CRYBB1, CIB2, ESRRA, APAF1,
CREBZF, ARHGEF2, RFX5, ANXA5, PTPRC, ANKRD55, ACOT13, ACRV1, CD86, FLJ42627, RAB31, BTN3A1, C7, BCL6, GTPBP4, RPN1, PIGB, TENT5A, GAST, EIF4EBP1, ATP6AP2, C6orf62, RNH1, CHRNA4, SMC4,
IL1B, H2AC6, TFDP1, GK, CD6, CHIC2, CAMK2G, GABRG2, ARMC9, RPL39L
